Organism: Homo sapiens
Source: Harmonizome dataset Carcinogenome Chemical Perturbation Carcinogenicity Signatures
Set type: small molecule perturbation
Association: gene-small molecule perturbation associations by differential expression of gene following small molecule perturbation
Measurement: gene expression by L1000 assay

Increased expression (22):
AMDHD2, SMARCD2, ABCC5, CHMP6, LOC122526780, INPP4B, SQOR, STIMATE, ADGRE5, UBQLN2, PPARG, DCUN1D4, ANO1, IKZF1, MAP7, TIAM1, TBXA2R, RRS1, GPER1, ZNF589, JADE2, XPNPEP1

Decreased expression (22):
CNDP2 HSD17B11 COG4 CASP7 MRPS16 GDF15 CDC20 CCNB2 SLC35B1 ITGAE DNAJA3 CD320 ZDHHC6 PCNA LDHD SUPV3L1 NUP85 RAI14 SNX11 MAPK13 TLR4 TLE1

Gene list: CRCGN014_HEPG2_24H:G14
quinapril 21.47 um perturbation at 24 h in HEPG2 (Carcinogenome)
